Organism: Homo sapiens
Source: Enrichr library RNAseq Automatic GEO Signatures Human
Set type: genes differentially expressed between conditions of a GEO RNA-seq study

Up-regulated or higher (250):
AADACP1, ABCG2, AC010970.2, ADAM8, ADGRA3, ADGRF1, ADGRL4, ADIRF, AL356053.1, ANGPTL4, ANKRD29, ANKRD30BL, ANPEP, ANTXR2, ANXA10, ARG2, ARHGAP22, ARL14, ARL4C, ASAH2, ASB9, ATP6V0D2, B3GNT5, BMF, BRCA1,
BUB1B, C10orf55, C15orf62, C3orf70, C5, CAB39, CAMK2B, CCDC30, CCNA1, CD44, CD59, CD82, CDCP1, CH17-258A22.4, CHST2, CHST5, CKAP2L, CLDN14, CLDN2, CLMP, CNIH3, CNTNAP2, COL13A1, COMMD3-BMI1, CORO2B,
CREB5, CREG2, CYP1A1, CYTH4, DEPDC1, DHFR, DLGAP5, DMBT1, DMRT2, DNMBP, DOCK4, DUSP4, DUSP6, EFR3B, EGR1, ELOVL6, EMP1, EPHB2, EPHB6, EREG, ERN1, ERRFI1, ESAM, ESR2, ETS2,
ETV1, ETV5, EVI2B, EXPH5, F13A1, F2RL1, FAM167A, FAM184B, FAM43A, FANCB, FER1L6, FGF16, FGF5, FLI1, FOS, FRMD4A, FUT8, FZD8, GALNT10, GALNT6, GLDC, GLDN, GPAT3, GRAMD1B, GRAMD1C,
GRIN2A, H1-3, H1-4, H1-5, H3C3, H4C14, HAS2, HHIP, HMGA1, HMGA2, HMMR, HRH1, HS3ST1, HTR7, ICAM5, IGFN1, IL1A, IL1B, IRAK2, ISM1, ITGA2, ITGA6, ITGB5, KCNV1, KIF15,
KRR1, KRT15, KRT79, LHX6, LIF, LIPG, LPXN, LRP8, LRRC49, LRRC8C, LTB, LZTFL1, MBP, MCF2L2, MCFD2, MGAT5, MMP1, MPP4, MPZL2, MSMP, MTSS1, MYH15, MYH16, MYO1D, MYZAP,
NAV3, NCKAP5, NDP, NEDD4L, NOG, NOX5, NPBWR1, NPTX1, NRG1, NRSN1, NT5E, ODC1, PAK6, PDE2A, PDK4, PHF10, PLA2G12AP1, PLA2R1, PLAG1, PLAU, PLAUR, PLCG2, PLCXD3, PLD1, PLEK2,
PLLP, PLXNA4, POU5F2, PPEF2, PPFIBP2, PRDM8, PREX1, PRSS2, PRSS3, PTHLH, PTX3, RAB37, RAB7B, RALA, RASD1, RESF1, RFX8, RGS17, RIMBP3, RP1-27O5.3, RP11-226E21.4, RP11-566K11.2, RP5-1021I20.4, RPGR, RPS6KA5,
SAMSN1, SERPINB2, SERPINB8, SH3PXD2A, SIGLEC15, SLC12A2, SLC14A1, SLC20A1, SLC35F3, SLC37A2, SLIT2, SMAGP, SOX7, SPDYE5, SPRED3, SPRY4, SSTR1, ST8SIA4, STX1A, SYNDIG1, SYNJ2, SYT13, SYTL5, TENM4, TEX101,
TFCP2L1, TIPARP, TIPE3, TM4SF1, TM4SF18, TMCC3, TMEM156, TMX4, TNFRSF11A, TNFRSF19, TNFRSF21, TNFSF15, TRBC2, TRPV3, TSC22D1, TTC6, UHRF2, UNC5D, VAT1L, VEGFA, VEGFC, VIPR1, VWA5A, ZNF177, ZNF354B

Down-regulated or lower (250):
ABCD1, ABHD12, ABHD4, AC007325.4, ACKR1, ACTA1, ADAMTS8, ADGRL1, ADM, ADORA2A, AJUBA, ALPL, AMOT, ARHGAP45, ATP10A, BAMBI, BCAM, BGN, BMP1, BOK, BST2, C1QL1, C4A, C4B, CADM3,
CADM4, CCL28, CCL5, CCND2, CD70, CDC42EP1, CDH1, CDH23, CDH4, CDK18, CERS1, CHST13, CKB, CLDN11, CLIC3, COL4A4, COL6A2, COL9A3, COMT, CPE, CPZ, CRACDL, CRYAB, CYB5R3, CYP4X1,
CYS1, DBNDD1, DTX4, EBF4, EFEMP2, EFHD1, EGLN3, ENG, ENOX1, ENTPD2, EPSTI1, ERCC2, ESPN, FADS3, FAM107A, FAM124A, FBLN1, FBLN5, FBXO6, FGF11, FIBCD1, FILIP1, FJX1, FMOD, FOXP4,
FOXS1, FSTL1, FZD2, GAA, GADD45B, GDF6, GFRA1, GPRIN2, GRIK4, GSTM4, GSTT2, GXYLT2, GYG2, HAPLN1, HCAR2, HEXIM1, HOXB9, HR, HSPB1, HSPB9, IGFBP3, IGFBP7, IGFL1, IL34, IP6K3,
JAG2, JCAD, JDP2, JPH2, KCNG2, KCNH1, KCNK15, KCNK3, KLC3, KRT16, KRT17, KRT17P1, KRT7, KRT8, KRT87P, L1CAM, LGALS9, LGR6, LIMS2, LMOD1, LOXL1, LOXL4, MAFB, MAN1A1, MAN1C1,
MAP3K14, MAPK11, MAPK8IP2, MELTF, MGAT5B, MMP11, MMP28, MX2, MYL9, MYLK2, MYO18A, NCAM1, NEDD9, NEURL1B, NPR3, NR2F1, NUAK2, NUPR1, NXN, OBSL1, OLFML3, P4HA1, P4HA2, PALM, PARP10,
PCSK9, PDLIM1, PDLIM2, PKDCC, PLAAT2, PLAC9, PLEKHS1, PLPPR3, PODXL2, POSTN, POU2AF3, PPFIA4, PPME1, PPP1R13L, PPP1R3G, PRELP, PROM1, PRR5, PSG9, PXDC1, PYCR1, RAB17, RAB3IL1, RAMP1, RASD2,
RASGRP3, RASL10B, RASSF4, RELL2, RNF43, ROR2, RP11-295K3.1, RSAD2, SAMD11, SARDH, SCAMP5, SCARB1, SEMA3B, SEMA3F, SEMA5B, SERPING1, SH2B2, SHOC1, SLC13A3, SLC13A5, SLC1A3, SLC29A4, SLC44A2, SLC7A4, SMAD6,
SMO, SNTB1, SPON2, ST14, STAT2, STAT4, STK25, SULF2, SULT1A1, SUSD2, SYNGR1, SYT8, TAP1, TCF7L1, TGM1, TGM5, THBS2, THNSL2, THY1, TMC4, TMEM130, TMEM140, TMEM255A, TMPRSS3, TNXB,
TPM2, TRABD2B, TRIM47, TSPAN2, TUB, TUBB2B, TXNIP, TYMP, UAP1L1, UBA7, USP18, VANGL2, VASN, VIPR2, VLDLR, VSIR, VTN, VWA1, WDR86, WNT5B, WNT6, XAF1, ZBTB46, ZNF219, ZNF703

Gene list: Bile Parasite-Derived Materials N-Nitrosodimethylamine GSE138806 2
Study: GSE138806
